Organism: Mus musculus
Source: Enrichr library Microbe Perturbations from GEO
Set type: genes differentially expressed after infection
Resource: http://www.ncbi.nlm.nih.gov/geo/

Up-regulated or higher (308):
Rnf225, C9orf72, Abracl, Acadl, Acod1, Acot9, Adar, AI607873, Akirin1, Ammecr1l, Ankfy1, Apobec1, Areg, Arf4, Arg1, Atf3, Atp2a2, AU020206, AW112010, B2m, B4galt3, Bcl3, Bdnf, Bid, Btg1,
Bud31, C1ra, H2-T11-ps, Capn5, Capza2, Casp4, Ccl2, Ccl5, Ccnd2, Ccng2, Ccrl2, Cd14, Cd47, Cdcp1, Ceacam1, Cebpd, Cebpg, Ch25h, Chi3l1, Cish, Cldn4, Clic4, Cmpk2, Comtd1, Crct1,
Creld2, Csf1, Ctps1, Ctsc, Ctsl, Ctss, Ctsz, Cxcl1, Cxcl10, Cxcl2, Cxcl5, Cyba, Cyp3a13, Cyp51, D17H6S56E-5, Ddit3, Defb1, Dnaaf10, Dnajb11, Dnajc10, Dnajc21, Dusp1, Dusp8, Eif1a, Eif2s3y,
Eif6, Emp1, Ero1b, Erp44, Ext1, F11r, Fam20c, Fgfbp1, Fip1l1, Fos, Tbrg1, Gadd45b, Gbp2, Gbp3, Gch1, Gdpd3, Gfer, Gm4354, Gm7334, Gmppb, Gpd2, Grpel2, Gtf2f1, Gtpbp2, Gtpbp4,
Gk, H2-D1, H2-K1, H2-K2, H2-L, H2-M3, H2-Q7, H2-T22, Has2, Hbegf, H13, Hmgcs1, Hsp90b1, Hspa5, Ibtk, Icam1, Ifi202b, Ifi203, Ifi204, Ifi27, Ifi35, Ifi47, Ifih1, Ifit1, Ifit2,
Ifit3, Ifitm3, Ifnb1, Ifngr2, Ifrd1, Igtp, Iigp1, Ikbke, Il18bp, Il6, Irf1, Irf5, Irf7, Irf9, Irgm1, Irgm2, Isg15, Isg20, Jun, Kctd12, Kdelr3, Klf2, Klf4, Klf6, Klf7,
Krt20, Krt6a, Kyat3, Laptm4a, Ldlr, Lgals3bp, Lgals9, Lrrc59, Ly6a, Mal, Manf, Marchf5, Mcfd2, Ifi211, Mpeg1, Msmo1, Mt2, Mvp, Mx1, Mx2, Myd88, N4bp1, Nab1, Nectin2, Nfkb1,
Nfkb2, Nfkbia, Nfkbiz, Nmi, Nop58, Npc2, Nucb2, Nup54, Ogfr, Oser1, Osmr, Ostc, Otud7b, Pdia3, Pdia4, Pdia6, Pdzk1ip1, Peli1, Pglyrp1, Phc2, Phf23, Phlda1, Piga, Pla2g4f, Plat,
Plaur, Plet1, Plin2, Plpp1, Plscr1, Plscr2, Polr2g, Ppa1, Ppp1r15a, Ppp4r2, Psmb10, Psmb2, Psmb8, Psmb9, Psmc6, Psme1, Psme2, Ptbp3, Ptges2, Ptgs2, Ptpn2, Pttg1ip, Rabepk, Ran, Rasa4,
Rasd1, Rassf1, Rbl1, Rbms1, Rcan1, Relb, Rell1, Rhob, Rhou, Riox2, Rnaset2a, Rps6ka4, Rrbp1, Rsad2, Saa3, Samhd1, Saraf, Sat1, Sdc4, Sec61g, Serp1, Serpinb2, Serpinb9, Sertad1, Sfn,
Sfr1, Shisa5, Shroom3, Slc20a1, Slc35b1, Slc35e4, Slc39a7, Slco3a1, Slfn2, Slfn4, Slpi, Smad1, Snhg1, Sp100, Spint1, Spred2, Sprr1a, Sqstm1, Ssr2, St3gal1, St3gal4, Stat1, Syf2, Tab2, Taf1a,
Tank, Tap1, Tap2, Tapbp, Tgif1, Tgtp1, Tmem167, Tnf, Tnfaip2, Tnfrsf11b, Tnfrsf1b, Tnfsf10, Tnip1, Tnk2, Tor1aip2, Tor3a, Trafd1, Trib3, Trim21, Trim25, Tspo, Txndc9, Uba5, Uba7, Usp18,
Vnn1, Vnn3, Wars1, Ywhah, Zfand2a, Zfand5, Zfp110, Znfx1

Down-regulated or lower (292):
Micos13, Gpr15lg, 2810043O03Rik, 4833439L19Rik, Acaa2, Acadm, Ackr3, Acsl1, Acss1, Acta1, Acta2, Actg1, Actr6, Acyp1, Adarb1, Adh5, Adh7, Adi1, Adprm, Ak1, Alas1, Ampd3, Anapc5, Angel2, Angptl2,
Ank3, Antxr2, Aox1, Aqp4, Arrb1, Asah1, Atp11a, Atp6v0d1, Atp6v0e, Atraid, Bag2, BC031181, Bltp3a, Bmpr1a, Bnip3l, Bpifb1, C79468, Cadm1, Calml4, Casp6, Cat, Cbr1, Cbx6, Cd164, Cd59a,
Cdkn1c, Cebpa, Cetn2, Chchd10, Chchd6, Chek2, Chpt1, Clip4, Cmbl, Cmtm8, Cog6, Commd4, Cpne3, Cpt1a, Creg1, Csad, Ctps2, Ctr9, Cxxc5, Cyb5a, Cyb5r3, Cyfip2, Cyp1b1, Cyp2a5, Cyp2b10,
Cyp2f2, Cyp2s1, Cytip, D030029J20Rik, Dag1, Dcn, Degs1, Dhrs3, Dnai4, Dock9, Drc1, Dynlt1a, Ech1, Echs1, Eci2, Ect2, Edn2, Egln1, Eid1, Emb, Entpd5, Ephx1, Ermp1, Etfa, Etnk1,
Evi5, Eya2, F5, Fads1, Fam171a1, Fars2, Fgfr2, Fkbp4, Flot1, Fmo3, Fxyd2, Galk2, Galm, Ggta1, Gja1, Gm10845, Tmem35b, GM20341, Gna14, Golim4, Gpam, Gsta3, Gstk1, Gstz1, Gusb,
Gyg1, H2az2, Hadhb, Hdc, Hes6, Hnrnpr, Hsd17b10, Hsd17b4, Idh2, Ift27, Ift70b, Igf1r, Igf2r, Isca1, Ivns1abp, Jkamp, Kdelr1, Kif2a, Kif9, Kitl, Lama5, Lamb2, Lamtor3, Lancl1, Ldhb,
Lgals1, Lonp2, Lox, Lpin1, Lpp, Lsm14b, Lta4h, Luc7l, Maf1, Map1lc3b, Map3k1, Mapk14, Mccc1, Me1, Med12, Mela, Mphosph9, Mrps17, Mrps21, Mt1, Mxd4, Mxi1, Myh14, Myl9, Myo1d,
Nacc2, Nbl1, Ncam1, Ncor1, Ncor2, Ndufa8, Ndufv1, Nedd4l, Nek2, Nek7, Ngrn, Nicn1, Nme3, Nphp1, Npnt, Nqo1, Nrip1, Ogt, Oxct1, P4ha2, Papss2, Pcyox1, Pdcd4, Pdk1, Pex7,
Pgrmc1, Phka2, Phtf1, Pip4p2, Pitpnc1, Plac9, Pon1, Por, Ppdpf, Prdx6, Prkacb, Prkar1a, Prkdc, Prom1, Ptov1, Ptprf, R3hdm1, Ramp1, Ranbp9, Rcn2, Retsat, Rev3l, Rfng, Rmnd5a, Rnase4,
Rnft1, Rpa1, Rpgr, Rpl37a, Rps6ka2, Rsph3b, Rsu1, Rufy1, Ruvbl1, Sacm1l, Scd1, Scgb1a1, Sdhc, Sdhd, Selenbp1, Septin10, Serpine1, Serping1, Sh3bgrl, Slc11a2, Slc12a7, Slc15a2, Slc16a7, Slc22a4, Slc27a2,
Slc4a5, Slc66a3, Slc7a7, Smarca2, Snapin, Sorl1, Sppl3, Spsb1, Sptan1, Sptbn1, Sri, Ssx2ip, Stim1, Tbcel, Tekt1, Tmem119, Tmem123, Tmprss2, Tpd52l1, Tpgs2, Tpm1, Trim37, Tsku, Tspan6, Tspyl4,
Txndc16, Ugdh, Ugt1a10, Ugt2b34, Uqcrc1, Vapb, Vegfb, Vkorc1, Wbp1l, Xist, Zbtb20, Zc3h14, Zfp281, Zfp644, Zmynd8, Zkscan14, Zscan26

Gene set: Sendai virus (SeV)_mouse_tracheal epithelial cells_GDS3210_microbe:178
Study: GDS3210
